LHX1 ABLATION MOUSE GSE4230 CREEDSID GENE 776 DOWN
Mus musculus (genes given as human orthologs), ChEA3 benchmark signatures

Content: genes that go down after a single transcription factor is knocked out, knocked down or overexpressed (GEO study)

Genes (373):
AADAT, ABCG2, ABHD14B, ABHD17C, ACADM, ACADVL, ACAT1, ACO2, ACOT13, ACSM1, ACSM2A, ACTN4, ADGRG1, AFP, AKR1A1, ALDH4A1, ALDH6A1, ALDOA, ALDOB, AMN, ANPEP, AQP1, AQP2, ARHGAP24, ASPA,
ASS1, ATP11A, ATP1A1, ATP1B1, ATP5F1A, ATP5F1B, ATP5F1C, ATP5F1D, ATP5F1E, ATP5MC1, ATP5MC3, ATP5MF, ATP5MK, ATP5PB, ATP5PD, ATP5PF, ATP5PO, ATP6AP2, ATP6V0C, ATP6V0E1, ATP6V1A, ATP6V1D, ATP6V1E1, ATP6V1F, ATP6V1G1,
BICC1, BNIP3, BSG, CALM2, CALML4, CAV1, CBR1, CDH16, CDHR5, CDKN3, CHCHD1, CHCHD10, CHCHD2, CHPT1, CIAO2A, CISD1, CKS2, CLCNKB, CLDN10, CLDN2, CLRN3, CLTC, CLTRN, CMBL, CNDP2,
COL4A2, COPS9, COX14, COX4I1, COX5A, COX5B, COX6A1, COX6B1, COX6C, COX7A2, COX7C, COX8A, COXFA4, CRYZ, CS, CSAD, CSRP2, CTH, CUBN, CYB5A, CYBA, CYC1, CYCS, CYP27B1, DAO,
DBI, DCXR, DEFB1, DGCR2, DNAJC15, DPP4, DUSP14, ECHS1, EMC2, ENPEP, ESD, ETFA, ETFB, EZR, FABP3, FABP4, FBP1, FDX1, FHL1, FLNB, FMO1, FOLR1, FSTL1, FTH1, FUT9,
FXYD2, GABARAPL1, GALNT11, GAPDH, GAS2, GATM, GCNT1, GCSH, GGT1, GHITM, GLRX5, GLUD1, GLUL, GNAI1, GPC4, GPX1, GPX3, GPX4, GRHPR, GRINA, GRPEL1, GSTA1, GSTA2, GSTM5, H2BC13,
H2BC4, HADH, HADHB, HAO2, HDC, HEBP1, HIBADH, HIGD2A, HINT1, HINT2, HMGCS1, HNF4A, HOXD8, HSP90B1, HSPA5, HSPD1, HSPE1, IDH1, IDH2, IDH3B, IDH3G, IER3, IGFBP3, IGFBP7, ITGA6,
ITGB8, IVNS1ABP, KL, LACTB2, LAMP1, LAMP2, LAMTOR5, LDHA, LDHB, LGMN, LGR4, LRP2, LRPAP1, LZTS3, MAL, MCCC1, MCEE, MCFD2, MCRIP2, MDH1, MDH2, MEP1A, MEP1B, MICOS10, MIEN1,
MIOX, MPC1, MPC2, MT1A, MT2A, NAPSA, NDRG1, NDUFA1, NDUFA12, NDUFA13, NDUFA2, NDUFA3, NDUFA5, NDUFA6, NDUFA8, NDUFA9, NDUFB10, NDUFB11, NDUFB2, NDUFB3, NDUFB5, NDUFB6, NDUFB7, NDUFB8, NDUFB9,
NDUFC1, NDUFC2, NDUFS1, NDUFS3, NDUFS5, NDUFS6, NDUFS7, NDUFS8, NDUFV2, NDUFV3, NEAT1, NHERF1, NME2, NOP10, NPHS2, NPNT, NR1I4, NUDT4, OXCT1, P4HB, PAH, PCBD1, PCK1, PDHA1, PDHB,
PDZK1, PDZK1IP1, PGAM1, PGK1, PHGDH, PHLDB2, PHYH, PICALM, PIGQ, PLA1A, PLSCR2, PODXL, PRDX1, PRDX3, PRDX5, PRSS8, PSMA4, PSMB5, PSMB7, PSMD3, PTH1R, QDPR, RAB11A, RAB5C, RBBP7,
RETREG1, RIDA, RNF128, ROMO1, RPL34, RPN1, RPS27L, S100G, SAR1B, SAT1, SCP2, SDC4, SDHB, SDHC, SDHD, SEC23B, SEC61G, SELENBP1, SEM1, SERPINA6, SFXN1, SGK1, SLC12A1, SLC16A12, SLC17A1,
SLC17A3, SLC22A2, SLC22A6, SLC25A11, SLC25A3, SLC25A4, SLC25A5, SLC27A2, SLC2A2, SLC33A1, SLC34A1, SLC37A4, SLC39A5, SLC3A1, SLC47A1, SLC5A8, SLC6A13, SLC6A18, SLC7A9, SMDT1, SMPDL3A, SNHG6, SOD2, SOD3, SORD,
SOSTDC1, SPINT2, SPP1, SPP2, SQLE, STARD10, STX7, SUCLG1, SULT1D1P, TCN2, TIMM13, TIMM17A, TIMM23, TINAG, TINAGL1, TKFC, TMBIM6, TMED2, TMEM147, TMEM150A, TMEM174, TMEM176A, TMEM176B, TMEM256, TMEM52B,
TMPRSS2, TOMM20, TOMM5, TPI1, TST, TTC36, TTR, TUBA4A, TUBB2B, TXNDC17, UGT1A10, UMOD, UQCR11, UQCRB, UQCRC1, UQCRC2, UQCRFS1, UQCRH, VDAC1, VDAC2, VIL1, VMP1, WFDC2
